# UGCG

Organism: Homo sapiens
Source: Enrichr library LINCS L1000 CRISPR KO Consensus Sigs
Set type: genes differentially expressed after knockdown, knockout, mutation or overexpression of the named gene
Resource: https://maayanlab.cloud/sigcom-lincs/#/Download

Up-regulated or higher (242):
ALAS1, CDC7, SKP2, TPSB2, KCTD9, TSPAN7, RRAGA, GINS1, HMGB1, SHMT1, ELAC2, HNRNPA1, ZBTB38, PTK2B, DDAH1, CCND1, CREB1, RAB40B, CCND2, SAFB2, PAXIP1, CDC20, GNAQ, CHI3L1, C7,
ENC1, PIK3R1, PDGFC, LUC7L3, SLC7A8, TEX2, THY1, UGCG, IMPA2, SAP30, NEMP1, ABCC3, FBXL5, CNOT7, SRRM1, SCPEP1, IPO5, FBXO11, ECHDC2, CLIP3, CHST2, MTA1, SMURF2, GEMIN4, CIT,
HELLS, TMT1A, DIPK1A, PNN, TNS1, POU2AF1, PLAAT4, ATF1, BRD2, CEBPA, TIMELESS, ARHGEF18, MZB1, GNA11, ELANE, RAD23B, DNMT1, CR2, SPRED2, AUTS2, CPSF4, ZNF512B, EMP3, AZU1, HSPB1,
SF1, NDUFV1, CXCL9, TYMS, ZWINT, ENTPD4, POLR2L, ADCY9, NISCH, DGKD, NUCKS1, SLC39A14, LMO3, ABCB6, GATAD2A, DLC1, RSAD1, USP48, TBC1D9B, ALDH2, CLEC11A, LPAR2, ADAM9, ZBTB18, ADARB1,
USP4, PRRC2A, TLK2, CD320, AHDC1, PLIN2, TEX30, CBX5, BBS1, NME3, RHOB, BLNK, CPSF1, DNAJA3, S100A4, GLDC, DLG1, UAP1, IGFBP2, SMG7, SOCS1, SLC3A1, HOPX, CCL19, TRIP6,
MUC1, SLC35D1, ZNF281, TSEN2, MLC1, PTX3, ARHGAP29, LMNB1, EIF4G1, S100A8, TXLNA, CA12, SLIT2, ENPEP, MOK, STK26, KANK2, NOTCH2, NOTCH2NLA, DBF4, RFC5, LRP8, NAA15, MSL2, OGT,
TPSAB1, CA9, PHF8, KCNJ16, UBE3C, HSPA4L, MDC1, PPM1A, RNF115, SEC14L1, BICD2, MPRIP, MAP2K1, DAZAP1, CCL20, ZSCAN18, IPO13, MFHAS1, NKTR, NUDT11, NBPF10, ARHGEF10, PGGHG, TNFRSF25, ALDH8A1,
FIS1, CDC42EP3, IGFBP5, IPO9, WT1, TIMM17B, KIF14, COL4A3, GAS6, VAMP1, ELP1, SRSF10, HOXC10, ANKRD11, BEX1, PILRB, ATXN7, SRRM2, HMG20B, C1QB, CCDC47, SLCO2B1, TYK2, APMAP, FBN2,
UPF3A, GLUL, ARID1A, MYBL1, MMP9, SPG7, CYTH1, SMARCA4, HNRNPA0, POMZP3, TARDBP, RFC4, WASF1, AMOTL2, ING3, DHFR, IL11RA, NOTCH1, TNK2, FXYD2, KCTD12, ZNF217, FAM3C, ACIN1, PCLAF,
RAF1, BCHE, LMO4, CEP55, ITGB2, NEO1, HLA-DQB1, ABCF3, UBA1, BHMT2, GRAMD4, SCAF4, VCAM1, RNASE2, ZBTB16, MS4A6A, GPX3

Down-regulated or lower (247):
SERPINB9, ACTG2, NPAS2, PDHX, AHNAK2, MOCOS, AKAP12, KRT13, ANXA11, LUM, PDZRN3, MBOAT7, ATP5F1C, CLDN7, FAIM, MFAP2, ABLIM1, MAP2K6, CAMK2N1, TSPAN31, TFF1, STIMATE, IL1R1, STK10, SERPINB6,
DCN, RABAC1, WLS, NEDD9, ALDH1A1, DSP, UBE2E3, INHBA, GRB7, STMN2, PYCARD, KYNU, ISG15, SCGB1D2, GABRP, EGR2, SPOCK1, SORBS1, CXADR, HPGD, MMP11, IL1R2, ANG, FABP5, TACSTD2,
AKR1C2, TGFBI, THBD, LCN2, ANKRD28, TPPP3, STK38L, HEY1, SNX7, PDLIM1, CAVIN3, SLC22A4, MYCL, USP18, MVP, GPC3, RSAD2, CHL1, HERC5, IFI35, SCNN1B, IFI27, OAS1, NDUFAB1, FOSL2,
EEF1A2, MYBPC1, ISG20, TYRP1, SOWAHC, FXYD3, COG7, THBS1, AKR1C1, S100A10, MME, BHLHE41, MLPH, OASL, SERPINA5, GAD1, SERINC3, HERC6, ITGA6, WSB2, IFI44L, DHRS9, WNT5A, PLCB1, BABAM2,
HSPA1A, CD59, GPX2, SIK1, SOSTDC1, SPINK1, MDK, APOBEC3B, LASP1, RBP4, TM4SF1, CEACAM1, MX2, ANOS1, POLD4, CEMIP, CLTB, MGST2, TF, CFH, ATF3, ADO, IFIT1, COL5A2, C1QTNF3,
BMP4, TNNC1, SRC, ATP6AP1, CHN1, PLIN3, CLDN8, NEBL, NELL2, MIF, GMDS, DLK1, ETFB, IFI44, VAMP8, TOX3, GPM6B, ATF4, INSM1, SPON1, IL1RN, EMP2, NMI, GSN, PLPP2,
TSPAN8, SAMM50, MAFF, ABCG2, RELN, TENT5A, STXBP2, FST, CCDC170, FZD10, GZMB, PLP1, LCMT1, KRT23, ATP1B3, CHMP1B, LRRN3, EHF, PPP1R15A, ELF5, IFIT3, MMP10, POSTN, IFITM1, SEMA3B,
HTATIP2, PSMD10, LMCD1, MX1, LY6D, CHGB, NUDT4, S100P, SLC44A4, TP53I3, MCTP1, IFI6, ROBO1, MCUR1, FOXC1, CREM, TGM2, CD36, ATP9A, SPINT1, TBX3, LGR5, MMP12, KCNJ2, FABP4,
SRPX2, DNAJC12, NR4A3, ODAM, SEZ6L2, IGF2BP3, STEAP1, SERPINA3, CDH1, MRPS16, S100A7, SLC7A11, ERAP2, IRF6, CH25H, PTGES, CST4, CHAC1, EPB41L3, LXN, DUSP11, IFITM3, COL15A1, CLEC2B, TNFSF10,
IFIH1, PALMD, TRMT2B, FOSB, ACTA2, IL20RA, PODXL, VLDLR, NR4A2, MICAL2, SPATS2L, SAMD9, TCIM, CREB3L1, SERPINB1, SOX10, CST1, NAGK, MED6, CLCA4, DKK4, MB
